# CPC011 VCAP 24H-tropisetron hcl-10.0

Organism: Homo sapiens
Source: Enrichr library LINCS L1000 Chem Pert
Set type: genes differentially expressed after treatment with a drug or compound
Resource: https://clue.io/

Up-regulated or higher (12):
- ADH5 (alcohol dehydrogenase 5 (class III), chi polypeptide)
- APC2 (APC regulator of Wnt signaling pathway 2)
- ARHGEF7 (Rho guanine nucleotide exchange factor 7)
- BHLHE40 (basic helix-loop-helix family member e40)
- CCND1 (cyclin D1)
- CCR1 (C-C motif chemokine receptor 1)
- CUL4B (cullin 4B)
- DDX19A (DEAD-box helicase 19A)
- FTSJ1 (FtsJ RNA 2'-O-methyltransferase 1)
- HNRNPA3 (heterogeneous nuclear ribonucleoprotein A3)
- NRG1 (neuregulin 1)
- SPRED2 (sprouty related EVH1 domain containing 2)

Down-regulated or lower (14):
CCND3 NPR2 TIMM9 SLC3A2 SOD2 RFPL2 ATP2B2 SPPL2B ADCY9 RPL18 PPP2R5D CDT1 PLXNA1 SIKE1
